Organism: Homo sapiens
Source: Enrichr library LINCS L1000 Chem Pert
Set type: genes differentially expressed after treatment with a drug or compound
Resource: https://clue.io/

Up-regulated or higher (77):
ACBD3, ADH5, AHR, ANKRA2, ARHGEF12, ASGR2, ATG4B, ATN1, ATP9B, BLM, BSPRY, CASP1, CASP6, CBL, CD40, CENPC, CFAP68, CFLAR, CHAF1B, CLEC16A, CLOCK, CNGB3, CNOT3, CNOT8, COL11A2,
CUL4B, CYP2D6, DICER1, DNAH17, DVL1, EHD2, EML3, EPOR, FNBP1, FOXC2, GPR135, HBS1L, HMBS, HNRNPA3, HSP90B1, HSPH1, IFI44L, IL6ST, ITIH4, MAP4K5, MED1, MELK, MOG, MPC2, MVB12B,
MX2, NOLC1, NPHS1, NPRL3, NREP, P2RY13, PGM1, PHGDH, PLCL2, PNOC, POLG2, POU4F2, PPP1R9A, PRB1, RELB, RITA1, RRN3, SMG7-AS1, SMYD3, ST18, STIMATE, TMEM258, TRPV6, UBE3B, XPNPEP1,
ZNF586, ZNF91

Down-regulated or lower (78):
ABCA5, ABCA6, ADCK2, AICDA, AKTIP, ALDH18A1, APMAP, AQP1, ARFGEF1, ARHGAP28, ARID4A, ARID5B, ASIC3, ASMT, ATP2C1, ATXN10, ATXN2L, ATXN7L1, B4GALT3, BABAM2, BAZ2A, BZW1, C12orf43, CARMIL1, CCDC81,
CD164, CDC14B, CDC27, CHTOP, CIB2, CIZ1, CLCA2, CLCNKB, CLDN7, CLTA, CMAS, CTNND1, CTRB2, CTTN, CYP2A6, DICER1, DOCK2, DOCK9, DTNA, EIF2B3, ENPP1, ETV5, FTSJ1, GATA2, GH1,
GLO1, H3C12, HAVCR1, HLA-DRA, HUS1, IARS2, IFNA2, IL1R1, JADE2, KCTD12, LINC01565, LMX1B, LOC100507009, LSM14A, NALF2, NGRN, NHLRC2, NR3C1, NUBP2, NUDT21, PHKB, RECK, RTRAF, S100A4, SOX11,
TMEM230, TWF2, ZNF10

Gene set: CPC006 DV90 6H-BRD-K81473043-0.35
